# CPC006 EFO27 6H-BRD-A36630025-0.35

Organism: Homo sapiens
Source: Enrichr library LINCS L1000 Chem Pert
Set type: genes differentially expressed after treatment with a drug or compound
Resource: https://clue.io/

Up-regulated or higher (75):
ARIH1, TCTN3, NPBWR2, SSBP2, ALDH9A1, MSX1, KCNK7, AKAP8, RETREG2, PMP22, DCSTAMP, GBE1, CD80, BCL6, CD4, CGREF1, KRT12, ACAT2, ATP5MJ, CCNA2, NR2F6, ANK2, GNAI3, NCR3, CDC14B,
CPNE6, MEIS3P1, ZNF816, DHX9, TP53BP1, NPAS1, ARID1A, SUV39H1, AURKA, DUSP7, AOX1, CASP1, RARB, ST3GAL6, NPY, ZWINT, ITGB3, MAP2K2, CMPK1, CD3G, NBR1, PTPRC, NR0B1, CCND3, ECEL1,
CLEC1B, PMPCA, ALDOA, CEP57, CPNE3, PNLIPRP2, HSPA13, PPARG, ALDOC, JMJD7, BDH2, CDK10, APOA1, LPGAT1, CCKBR, STAMBP, ZWILCH, CPOX, CDK13, TAX1BP1, NR0B2, TNFRSF11B, ATP8B2, MTMR7, EPS8

Down-regulated or lower (84):
- ABCF2 (ATP binding cassette subfamily F member 2)
- ACSBG1 (acyl-CoA synthetase bubblegum family member 1)
- ACSF2 (acyl-CoA synthetase family member 2)
- ADM (adrenomedullin)
- AGK (acylglycerol kinase)
- AP3S2 (adaptor related protein complex 3 subunit sigma 2)
- APC2 (APC regulator of Wnt signaling pathway 2)
- APEH (acylaminoacyl-peptide hydrolase)
- AQP1 (aquaporin 1 (Colton blood group))
- ARFIP2 (ARF interacting protein 2)
- ARHGAP35 (Rho GTPase activating protein 35)
- ARHGEF40 (Rho guanine nucleotide exchange factor 40)
- ATG12 (autophagy related 12)
- ATP5MJ (ATP synthase membrane subunit j)
- C2CD2 (C2 calcium dependent domain containing 2)
- CACNG4 (calcium voltage-gated channel auxiliary subunit gamma 4)
- CACNG5 (calcium voltage-gated channel auxiliary subunit gamma 5)
- CALM1 (calmodulin 1)
- CAMK2B (calcium/calmodulin dependent protein kinase II beta)
- CCL18 (C-C motif chemokine ligand 18)
- CD28 (CD28 molecule)
- CD84 (CD84 molecule)
- CDH4 (cadherin 4)
- CEP85 (centrosomal protein 85)
- CHRNG (cholinergic receptor nicotinic gamma subunit)
- CKLF (chemokine like factor)
- COL19A1 (collagen type XIX alpha 1 chain)
- COL4A3 (collagen type IV alpha 3 chain)
- CRHR1 (corticotropin releasing hormone receptor 1)
- CTRB2 (chymotrypsinogen B2)
- CX3CR1 (C-X3-C motif chemokine receptor 1)
- CYP2D6 (cytochrome P450 family 2 subfamily D member 6 (gene/pseudogene))
- DAXX (death domain associated protein)
- DDR1 (discoidin domain receptor tyrosine kinase 1)
- DEFB1 (defensin beta 1)
- DENND1C (DENN domain containing 1C)
- DEXI (Dexi homolog)
- DIP2A (DIP2 acetate--CoA ligase A)
- EDN1 (endothelin 1)
- EFCAB11 (EF-hand calcium binding domain 11)
- EGR1 (early growth response 1)
- EIF2B3 (eukaryotic translation initiation factor 2B subunit gamma)
- EIF2B4 (eukaryotic translation initiation factor 2B subunit delta)
- EZH2 (enhancer of zeste 2 polycomb repressive complex 2 subunit)
- FAM149B1 (family with sequence similarity 149 member B1)
- FDFT1 (farnesyl-diphosphate farnesyltransferase 1)
- FEZ2 (fasciculation and elongation protein zeta 2)
- FOXF1 (forkhead box F1)
- GABRR2 (gamma-aminobutyric acid type A receptor subunit rho2)
- GET1 (guided entry of tail-anchored proteins factor 1)
- GFI1B (growth factor independent 1B transcriptional repressor)
- GPATCH3 (G-patch domain containing 3)
- GRIN1 (glutamate ionotropic receptor NMDA type subunit 1)
- GSTA1 (glutathione S-transferase alpha 1)
- GSTZ1 (glutathione S-transferase zeta 1)
- GTF2A1 (general transcription factor IIA subunit 1)
- GUCY2C (guanylate cyclase 2C)
- HDGFL3 (HDGF like 3)
- HIRA (histone cell cycle regulator)
- HK2 (hexokinase 2)
- HROB (homologous recombination factor with OB-fold)
- ILK (integrin linked kinase)
- INPP5D (inositol polyphosphate-5-phosphatase D)
- KAT6A (lysine acetyltransferase 6A)
- MYO10 (myosin X)
- NPC1 (NPC intracellular cholesterol transporter 1)
- NPRL2 (NPR2 like, GATOR1 complex subunit)
- NUP62 (nucleoporin 62)
- NUP93 (nucleoporin 93)
- OXCT1 (3-oxoacid CoA-transferase 1)
- PCGF2 (polycomb group ring finger 2)
- PMAIP1 (phorbol-12-myristate-13-acetate-induced protein 1)
- PPP6R1 (protein phosphatase 6 regulatory subunit 1)
- QTMAN (queuosine-tRNA mannosyltransferase)
- R3HDM4 (R3H domain containing 4)
- RAC2 (Rac family small GTPase 2)
- RPN1 (ribophorin I)
- SORBS3 (sorbin and SH3 domain containing 3)
- TAFAZZIN (tafazzin, phospholipid-lysophospholipid transacylase)
- TERF2IP (TERF2 interacting protein)
- TFDP1 (transcription factor Dp-1)
- TIMM9 (translocase of inner mitochondrial membrane 9)
- ZNF10 (zinc finger protein 10)
- ZNF862 (zinc finger protein 862)
